# trimethoprim-3678

Organism: Homo sapiens
Source: Harmonizome dataset CMAP Signatures of Differentially Expressed Genes for Small Molecules
Set type: small molecule perturbation
Association: gene-small molecule associations by differential expression of gene following small molecule perturbation
Measurement: gene expression by microarray

Increased expression (100):
- ACAN (aggrecan)
- ADD2 (adducin 2)
- ADGRA2 (adhesion G protein-coupled receptor A2)
- ALDH1L1 (aldehyde dehydrogenase 1 family member L1)
- ALPL (alkaline phosphatase, biomineralization associated)
- AMH (anti-Mullerian hormone)
- ANXA10 (annexin A10)
- APOL6 (apolipoprotein L6)
- ASTN1 (astrotactin 1)
- ATP2A3 (ATPase sarcoplasmic/endoplasmic reticulum Ca2+ transporting 3)
- BLZF1 (basic leucine zipper nuclear factor 1)
- BMP5 (bone morphogenetic protein 5)
- CACNA1I (calcium voltage-gated channel subunit alpha1 I)
- CCDC57 (coiled-coil domain containing 57)
- CD6 (CD6 molecule)
- CDC25C (cell division cycle 25C)
- CFAP70 (cilia and flagella associated protein 70)
- CHI3L2 (chitinase 3 like 2)
- CYTH3 (cytohesin 3)
- DEPP1 (DEPP autophagy regulator 1)
- DISC1 (DISC1 scaffold protein)
- DYRK1B (dual specificity tyrosine phosphorylation regulated kinase 1B)
- EDRF1 (erythroid differentiation regulatory factor 1)
- EMC3 (ER membrane protein complex subunit 3)
- EPM2A (EPM2A glucan phosphatase, laforin)
- EXOSC2 (exosome component 2)
- EXPH5 (exophilin 5)
- FGF16 (fibroblast growth factor 16)
- FLT1 (fms related receptor tyrosine kinase 1)
- FRMPD4 (FERM and PDZ domain containing 4)
- FRZB (frizzled related protein)
- G6PC2 (glucose-6-phosphatase catalytic subunit 2)
- GCKR (glucokinase regulator)
- GNB3 (G protein subunit beta 3)
- GP2 (glycoprotein 2)
- HCFC1 (host cell factor C1)
- HIF3A (hypoxia inducible factor 3 subunit alpha)
- HNRNPH1 (heterogeneous nuclear ribonucleoprotein H1)
- HPGDS (hematopoietic prostaglandin D synthase)
- HTR1B (5-hydroxytryptamine receptor 1B)
- IFT140 (intraflagellar transport 140)
- IKZF4 (IKAROS family zinc finger 4)
- IL12B (interleukin 12B)
- IL32 (interleukin 32)
- INKA2 (inka box actin regulator 2)
- ITPR2 (inositol 1,4,5-trisphosphate receptor type 2)
- KCNAB1 (potassium voltage-gated channel subfamily A regulatory beta subunit 1)
- KCNJ15 (potassium inwardly rectifying channel subfamily J member 15)
- KIAA0319L (KIAA0319 like)
- KLK13 (kallikrein related peptidase 13)
- LEPR (leptin receptor)
- LILRB3 (leukocyte immunoglobulin like receptor B3)
- LMX1B (LIM homeobox transcription factor 1 beta)
- LRCH4 (leucine rich repeats and calponin homology domain containing 4)
- LY6G6C (lymphocyte antigen 6 family member G6C)
- LYRM9 (LYR motif containing 9)
- MC2R (melanocortin 2 receptor)
- MDM2 (MDM2 proto-oncogene)
- MMP16 (matrix metallopeptidase 16)
- MMP17 (matrix metallopeptidase 17)
- MUC3B (mucin 3B, cell surface associated)
- MYO1F (myosin IF)
- NFKBIB (NFKB inhibitor beta)
- NRG1 (neuregulin 1)
- OTOR (otoraplin)
- PCDHB13 (protocadherin beta 13)
- PGGHG (protein-glucosylgalactosylhydroxylysine glucosidase)
- PIP (prolactin induced protein)
- PLA2G1B (phospholipase A2 group IB)
- PLEKHS1 (pleckstrin homology domain containing S1)
- POU5F1B (POU class 5 homeobox 1B)
- PTGDR2 (prostaglandin D2 receptor 2)
- PTGDS (prostaglandin D2 synthase)
- QTMAN (queuosine-tRNA mannosyltransferase)
- RAB26 (RAB26, member RAS oncogene family)
- RABGAP1L (RAB GTPase activating protein 1 like)
- RAD50 (RAD50 double strand break repair protein)
- RBM5 (RNA binding motif protein 5)
- SCD (stearoyl-CoA desaturase)
- SCN3B (sodium voltage-gated channel beta subunit 3)
- SLC7A8 (solute carrier family 7 member 8)
- SLC7A9 (solute carrier family 7 member 9)
- SLC9A7 (solute carrier family 9 member A7)
- SLCO5A1 (solute carrier organic anion transporter family member 5A1)
- SMPD1 (sphingomyelin phosphodiesterase 1)
- SMPDL3B (sphingomyelin phosphodiesterase acid like 3B)
- SPANXC (SPANX family member C)
- SPARC (secreted protein acidic and cysteine rich)
- ST7L (suppression of tumorigenicity 7 like)
- STRN3 (striatin 3)
- SYT2 (synaptotagmin 2)
- TBXT (T-box transcription factor T)
- TMEM259 (transmembrane protein 259)
- TNFRSF25 (TNF receptor superfamily member 25)
- TOX (thymocyte selection associated high mobility group box)
- TRO (trophinin)
- XYLT1 (xylosyltransferase 1)
- ZFP36L2 (ZFP36 like 2 zinc finger CCCH-type)
- ZNF222 (zinc finger protein 222)
- ZNF345 (zinc finger protein 345)

Decreased expression (93):
ACADS, AGPAT4, NOL12, GNG4, CES3, RPRM, PODNL1, MRM1, MMP2, BMP4, C1orf105, RPA4, COL16A1, DUSP2, CLCN6, ABCA11P, PICK1, RNF122, STAB2, TMEM40, PGP, PDZK1, ERCC5, NIPAL2, NPHP1,
SMO, GNG7, ADTRP, ZNF768, GNAT2, ZNF639, CACNG4, LIMD2, EDC3, GALK1, SLC46A3, QTRT1, CNTFR, MEFV, COBL, ZNF747, DHRS9, SYCP2, CARD8, GPR3, TOP6BL, GREB1L, HERC6, MTNAP1, KCNS1,
KMT5A, WDR33, PTK6, ZNF141, CCDC71, SNAPC2, MBTPS2, ABHD18, HROB, NEAT1, TNFSF9, ADGRL2, CDON, KCNB1, IL17RB, CLBA1, TESPA1, NPFFR1, PC, APOBEC2, COX6A2, CCDC121, VASH1, CD70, ETNK2,
STK16, CNIH3, LRRC61, ZC3H12A, TFCP2L1, FAM120C, SYT17, MMP3, HDAC11, COLGALT2, ZC2HC1C, RNF2, ERO1B, DNAL4, DSCAM, CORO2A, KIF13A, H1-6
